Organism: Homo sapiens
Source: Enrichr library LINCS L1000 Chem Pert
Set type: genes differentially expressed after treatment with a drug or compound
Resource: https://clue.io/

Up-regulated or higher (2):
NOC2L RPAP1

Down-regulated or lower (4):
AAGAB PHKB RALGDS TOR1A

Gene list: CPC009 PC3 6H-BRD-A82197375-10.0
